CPC006 A549 6H-bx-795-10.0
Homo sapiens, Enrichr library LINCS L1000 Chem Pert

Set type: genes differentially expressed after treatment with a drug or compound
Resource: https://clue.io/

Up-regulated or higher (173):
DIMT1, MOG, ABLIM1, HACD3, CD80, PAX8, CREB1, EMC7, RTF2, TRIM13, RAP1GAP, ALDH18A1, TBC1D1, GTF2H2B, DPM2, BNIP3L, DBP, ACAA2, FOXRED2, CACNA1D, CDC14A, C2orf72, IPO5, CEP76, REEP5,
CDH15, MIA2, COPS3, CLCN4, ELAVL2, LHCGR, KCNA5, ARL4A, HMBS, IFNAR1, ITGA2B, PLCE1, PTK2B, ATP2C1, HAVCR1, DDB2, CCND3, HDAC6, ATP2B3, FTSJ1, AGO2, ATXN10, DNAJC22, CAPG, ASB4,
BCR, OR2B2, KNG1, GPC4, B4GALT4, HEXB, DDX28, CREB3L1, HSPB6, BHMT2, CHMP4A, JPT2, HARS1, ABCA5, AKR1C3, NFATC3, WSB1, PSMD9, NOSIP, ARMC6, ATP2B1, GABRA3, ITGA2, PHKB, STUB1,
OAT, AZI2, ENTPD4, P2RY13, TMEM97, EPB41L3, ARID5B, SLC5A6, ADAP2, CHRNA3, DIPK2B, MIR9-1HG, CALD1, CEP68, CERS4, ARL8B, HSPA13, CEP135, KRIT1, KCNK7, ZNF329, DNAI2, WASHC3, NOS3, IDUA,
GNAL, ART1, CLN3, AKR1B1, CA4, RALBP1, RAD51C, ATG9A, GNAI3, CPD, CD164, C2orf68, ANXA11, SND1-IT1, COLGALT2, ADARB1, ABCA6, CASKIN2, CLEC10A, PAX4, ADH5, NFIB, ADCYAP1, CCNC, ATP5F1D,
CCKAR, CARMIL1, FBXL12, NRF1, HEBP1, CCHCR1, APOOL, CLDND1, FCER1G, ARHGAP35, ALDH6A1, LYRM1, DNAH6, FOXN1, DTNA, ANKRD26, CNPPD1, HRH3, PGRMC1, C1GALT1, CFH, DYRK2, NR0B2, FOXC2, HLTF,
CNOT1, CRBN, SPAG7, SYK, BIRC2, DHRS7, ITCH, TRAPPC3, EIF3B, LCN2, CDK16, SYNRG, ATP6V0C, NOP14-AS1, KCNMA1, ENDOU, BCKDK, APOE, BCL10, TMEM74B, CLDN7, NPRL3, CCDC40

Down-regulated or lower (93):
GYG2 BABAM2 ACAT1 COG7 PRG4 CHIC2 FAM13A ESRRA SLC29A1 ZNHIT6 DDR1 DKK3 PTPRF XPNPEP3 ECPAS HIF1AN CEBPB C22orf31 CDC16 ABCC8 TSPAN6 ABCC6 YWHAH-AS1 NRAS COL4A3
AP3S2 FSHB NPEPL1 SESN1 ATP8B4 ATP6V1D HPRT1 DEK CREBZF KIAA0319L GTF2E2 PPP1R16B BCAT2 ASAP2 C11orf71 MBNL1 ACTL7A ICAM3 CLUL1 COL2A1 IPO13 ECD MSH6 ATP2C1 H2BC8
PSMA7 B3GALT1 CFLAR UTP25 CREBL2 HAX1 DPH2 CDC45 DDR2 CAMSAP2 FST ARHGEF17 SPINK2 IL1B JPT2 CDKN1C AMBN ADA TIAM1 APPBP2 ARF1 RAB4A IGHM TCF20 BTF3P11
CCNK OSGIN1 CASP6 FOXO4 CLEC16A DHRS9 FER BRD4 CYP2C9 COL18A1 HBB DUSP7 CHN2 CDH8 PLA2G15 PCM1 MSX1 CALML5
